# SOWAHD

Organism: Homo sapiens
Source: Harmonizome dataset CM4AI KOLF21J CRISPRi Gene Perturbation Atlas
Set type: gene perturbation
Association: gene-gene perturbation associations by differential expression of gene A following perturbation of gene B
Measurement: gene expression by RNA-seq

sosondowah ankyrin repeat domain family member D (NCBI Entrez Gene Database, 347454)

Increased expression (268):
ENTHD1, MS4A14, MS4A18, CLEC5A, OCSTAMP, DLX4, LACTBL1, C8orf74, SOWAHB, COPZ2, CRYGN, C3orf22, NOTUM, CXCL2, BSND, TRIM15, GFRA3, RAB13, SERPINE1, UMOD, OR2J3, TUBB1, SLC30A4, SSTR5, B3GNT8,
ATOH1, CORO6, FXYD4, ACADL, MMRN1, ISLR2, MNX1, IRX1, IRX4, GPD1, NLRP9, NLRP1, CYP4B1, SCIN, FGF8, SLC39A12, MAS1, NMUR2, SLC22A9, GPAT2, GAD2, TMEM132C, KIAA1755, STAP1, TECTA,
DNAH8, DRC5, ANO3, IQCF1, ASB9, PELI3, SELL, CSAG1, GPR132, STARD6, PGA3, RGS21, C20orf202, SIM1, CD300LF, ZC3H11C, ADAMTSL4-AS2, LRRC8C-DT, C1orf232, CTXND1, NFILZ, VSIR, HAO2, GBP6, YIPF7,
CDKN2A, S100P, CCR8, USH1G, HAL, SLC22A10, OVGP1, SIX1, TMPRSS11A, INHBC, NAPSA, FAM167A, GPR55, LIPJ, NXPE1, CCR6, CCDC121, C1QL3, SH3TC2, PDE1B, TPTE, RPL19, CD79A, OR51B2, IL31RA,
WNT11, CHAMP1, MKRN3, KLK7, SAMD5, IL17REL, ABCB1, NGB, FNDC9, KRT17, ARL13A, RORC, GFRAL, GDPD3, RPL7A, DUSP26, SOSTDC1, IL12A, FLRT3, CATIP, CCL27, TMEM132D, NOX3, GOLGA6D, CALHM1,
CPA2, S100Z, GABRR1, CLRN2, FAM209A, BTNL3, TNR, C2CD4B, GP5, P2RY11, IGFBP2, KLK15, KCNK2, PRSS55, PTGFR, OR14A16, CXorf58, AQP1, PIK3R6, SLC51B, OTP, FAM151A, DRD3, DISP2, LMX1B,
SLX1B, GREM2, GOLGA8M, GOLGA8R, SLC36A3, ESPNL, OSR1, TBC1D28, TMIGD2, FZD1, C1orf105, DMBT1, CRCP, ORM2, CFAP126, POU3F3, DDX4, HHIPL2, ADAP1, TOMM40L, HLA-DMB, CPM, TBC1D2, HMBOX1, TMEM219,
RPLP0, ERC2, PBDC1, DARS1, GOLGA2, PTGR1, IL34, EMD, OGFOD3, CLTB, DNAJC12, MRFAP1, RP2, TMEM147, ELOB, POLR2F, RTF2, TMED2, YTHDF3, PSMD8, OGG1, COX10, DBNDD1, KLF13, SLC11A1,
FSTL1, SNRPD1, BRI3BP, LAMA3, SORBS2, RNF7, CPSF3, TSPO, SLC25A3, ELP1, SUSD4, SAXO5, NPM2, MAT1A, SYNPO, PFDN2, IGSF9B, TMEM170B, ARL6IP4, CA7, CHD5, PPM1H, TMSB10, SPIN4, GPC6,
EPG5, NME9, RPL14, CAP1, BRAT1, HGF, TET2, RPS29, CHMP2B, RPS19BP1, JKAMP, ZKSCAN3, ZBTB1, SCARA3, PRMT1, CHMP4A, A1BG, C16orf46, RER1, LEFTY1, IQSEC3, ATL3, ATP6V1C2, WDR76, IER5,
MMP15, RPS14, ZNF646, RPL29, ACAT2, KLHDC3, FLOT2, BPNT1, SMUG1, SCRIB, SPIN2A, DUSP7, IRAK2, HACD3, DGUOK, CENPX, B4GALT2, MOSPD2

Decreased expression (108):
UFSP1, SPATA45, CD52, ERICH6B, BTBD18, LANCL3, YPEL4, RAD51AP2, HDAC10, AHSG, PGLYRP1, MSANTD1, TMEM132E, ATP6V0A4, CD8B, CALCA, CPNE5, SPATA9, PRRT1B, RIIAD1, NECAB2, TXLNB, DEFB131B, GJA5, ERFE,
ANKDD1B, LOC122539214, CACNG1, CTSO, FCRLB, PLCXD3, SVOP, MYH15, HTR2C, MTNAP1, GMPPB, HLA-DRA, YKT6, RANBP2, ZNF66, FBXO16, SPIN3, MTMR7, DEDD2, TRMT10A, LSM2, PHLPP1, DLG1, MAP3K13, N4BP2L2,
TRABD2A, GNAT2, GUCY2D, ZNF233, CCDC73, PADI3, TUBB4B, TOP3B, SLA2, KCNH4, NGEF, CCDC192, ZSCAN12, HMSD, PPP6R2, COL23A1, PCDHGA10, BBS2, NMNAT3, EFNA3, BBOF1, ZNF404, VCX, CCHCR1, TGFB2,
TEX30, TAX1BP1, PPP1R9A, PITPNB, ST3GAL5, TRNP1, CACNG2, INSYN2B, SNX3, EXT1, PLEKHG1, SBDS, PITPNA, ZNF579, ZNF783, LRRC27, MTCL2, TSPAN12, ZNF354A, ASB18, ING3, ASRGL1, FCHSD2, CEP55, EPS8L1,
TPD52L1, ECT2L, IL6R, SGO2, GOLGA1, RBFOX3, PRMT6, ZNF317
